Set: SA-1920327
Species: Homo sapiens
Database: Harmonizome dataset LINCS L1000 CMAP Chemical Perturbation Consensus Signatures
Set type: small molecule perturbation
Association: gene-small molecule associations by differential expression of gene following small molecule perturbation
Measurement: gene expression by L1000 assay

Increased expression (2):
RPS4Y1 TLK2

Decreased expression (2):
LSM5 PARP2
